# Bestatin (hydrochloride)_LoVo

Organism: Homo sapiens
Source: Harmonizome dataset Tahoe Therapeutics Tahoe 100M Perturbation Atlas
Set type: drug perturbation
Association: gene-drug perturbation associations by differential expression of gene following drug perturbation
Measurement: gene expression by RNA-seq

Bestatin (hydrochloride) perturbation in LoVo cell line (Tahoe Therapeutics)

Increased expression (100):
PABPC1, EZR, GPRC5A, LGR5, PHLDA1, GCNT3, CEMIP, FLNB, PKM, LDHA, FAT1, AKAP13, PTBP3, NPM1, PCBP2, MX1, TBL1XR1, MYH9, MCL1, PPFIBP1, TNIP1, EPHA2, CLDN4, PDLIM5, ITPRID2,
RPS18, P4HA1, ELF3, MBNL1, HSP90AB1, RNF213, DSPP, POTEF, NRDC, NR4A1, RFX3, NCOR2, KMT2E, TINAGL1, EEF1G, RPL3, F3, CALB1, HERC4, EIF4B, BACE2, LRBA, EIF2AK2, PPP3CA, HUWE1,
ITGB4, WARS1, XPO1, GDF15, ZNF638, ITGA6, CCNL1, SYNE2, ERRFI1, HSPA9, IQGAP2, IGF2BP2, CTNNA1, SFTPA2, PTPRG, PLAC8, SPTBN1, MGAT5, SMCHD1, ANXA11, HNRNPH3, NSD1, ZCCHC7, LRCH1, VCL,
PTK2, MYO1E, TBC1D8, LARP1, CLOCK, KTN1, ERBIN, CANX, CDK6, ZYX, SKAP2, HLA-B, RERE, DDX60L, AHCYL2, RALGAPA2, MX2, SMAD3, VMP1, SRPK2, SFPQ, HIVEP2, PGK1, DSCAM, APP

Decreased expression (100):
- TPT1 (tumor protein, translationally-controlled 1)
- RPLP1 (ribosomal protein lateral stalk subunit P1)
- HSPA5 (heat shock protein family A (Hsp70) member 5)
- GAPDH (glyceraldehyde-3-phosphate dehydrogenase)
- HSP90B1 (heat shock protein 90 beta family member 1)
- RPS6 (ribosomal protein S6)
- RPS8 (ribosomal protein S8)
- TMSB10 (thymosin beta 10)
- RPL34 (ribosomal protein L34)
- RPL37A (ribosomal protein L37a)
- RPL35A (ribosomal protein L35a)
- RPL26 (ribosomal protein L26)
- CD55 (CD55 molecule (Cromer blood group))
- RPL4 (ribosomal protein L4)
- RPLP2 (ribosomal protein lateral stalk subunit P2)
- RPL13A (ribosomal protein L13a)
- RPL23 (ribosomal protein L23)
- RPS24 (ribosomal protein S24)
- RPL12 (ribosomal protein L12)
- RPS19 (ribosomal protein S19)
- RPS25 (ribosomal protein S25)
- RPL9 (ribosomal protein L9)
- KLF5 (KLF transcription factor 5)
- PRELID2 (PRELI domain containing 2)
- PTMA (prothymosin alpha)
- RPS21 (ribosomal protein S21)
- RRBP1 (ribosome binding protein 1)
- RPL11 (ribosomal protein L11)
- RPS12 (ribosomal protein S12)
- RPS16 (ribosomal protein S16)
- RPS27A (ribosomal protein S27a)
- RPL37 (ribosomal protein L37)
- RPS20 (ribosomal protein S20)
- PRSS3 (serine protease 3)
- RPLP0 (ribosomal protein lateral stalk subunit P0)
- AGR2 (anterior gradient 2, protein disulphide isomerase family member)
- RPL28 (ribosomal protein L28)
- RPS29 (ribosomal protein S29)
- GOLGA4 (golgin A4)
- RPL35 (ribosomal protein L35)
- RPL27A (ribosomal protein L27a)
- RPL32 (ribosomal protein L32)
- ACTG1 (actin gamma 1)
- RPL36 (ribosomal protein L36)
- RPL38 (ribosomal protein L38)
- RPS17 (ribosomal protein S17)
- RPL30 (ribosomal protein L30)
- TAX1BP1 (Tax1 binding protein 1)
- RPS5 (ribosomal protein S5)
- SERINC5 (serine incorporator 5)
- RPS13 (ribosomal protein S13)
- HSP90AA1 (heat shock protein 90 alpha family class A member 1)
- AKAP9 (A-kinase anchoring protein 9)
- RPL17-C18orf32 (RPL17-C18orf32 readthrough)
- RPL27 (ribosomal protein L27)
- RACK1 (receptor for activated C kinase 1)
- PDIA3 (protein disulfide isomerase family A member 3)
- PTPRR (protein tyrosine phosphatase receptor type R)
- PKP2 (plakophilin 2)
- MT2A (metallothionein 2A)
- RPS23 (ribosomal protein S23)
- AP3B1 (adaptor related protein complex 3 subunit beta 1)
- HNRNPA2B1 (heterogeneous nuclear ribonucleoprotein A2/B1)
- SEC31A (SEC31 homolog A, COPII component)
- GOLGB1 (golgin B1)
- SEC24D (SEC24 homolog D, COPII component)
- RPL5 (ribosomal protein L5)
- TAS2R14 (taste 2 receptor member 14)
- EEF1A1 (eukaryotic translation elongation factor 1 alpha 1)
- HMGB1 (high mobility group box 1)
- TSPAN8 (tetraspanin 8)
- PLEKHG1 (pleckstrin homology and RhoGEF domain containing G1)
- RPS15 (ribosomal protein S15)
- PTPRK (protein tyrosine phosphatase receptor type K)
- EEF1B2 (eukaryotic translation elongation factor 1 beta 2)
- PALLD (palladin, cytoskeletal associated protein)
- RPS14 (ribosomal protein S14)
- HM13 (histocompatibility minor 13)
- RPL14 (ribosomal protein L14)
- PNISR (PNN interacting serine and arginine rich protein)
- SQSTM1 (sequestosome 1)
- S100A10 (S100 calcium binding protein A10)
- SENP5 (SUMO specific peptidase 5)
- NACA (nascent polypeptide associated complex subunit alpha)
- RPS2 (ribosomal protein S2)
- ALCAM (activated leukocyte cell adhesion molecule)
- RAB1A (RAB1A, member RAS oncogene family)
- RPS27 (ribosomal protein S27)
- ACBD3 (acyl-CoA binding domain containing 3)
- DDX17 (DEAD-box helicase 17)
- MORF4L2 (mortality factor 4 like 2)
- MON2 (MON2 regulator of endosome-to-Golgi trafficking)
- THSD4 (thrombospondin type 1 domain containing 4)
- CALU (calumenin)
- RPL19 (ribosomal protein L19)
- ANXA2 (annexin A2)
- RPS4X (ribosomal protein S4 X-linked)
- RPL36A (ribosomal protein L36a)
- RPS3 (ribosomal protein S3)
- GNAS (GNAS complex locus)
